Understanding Cooperation Tal1 Leukaemia GSE98899 11
Mus musculus, Enrichr library RNAseq Automatic GEO Signatures Mouse

Study: GSE98899
Set type: genes differentially expressed between conditions of a GEO RNA-seq study

Up-regulated or higher (250):
Fam20a, Notch3, Cdv3, Mmp17, Ddx54, Ephb2, Sema4a, Cysltr1, Akr1c12, Dhcr24, Rps6-ps4, Csf2rb, Cdv3-ps, Noc2l, Mars1, Gapdh, Myc, Pcdh7, Fasn, Podxl, Cisd2, Il4ra, Treml2, Sema7a, Cd48,
Ldlr, Osm, Tubb3, Idi1, Akap1, Trim66, Aen, Nob1, Sesn2, Ksr1, Gnl3, Epb41l4b, Socs1, Igfbp4, Fgd2, Cacnb2, Sqle, Dusp5, Anp32b, Slc7a1, Flnb, Wdr43, Rexo5, Itga6, Fdps,
Septin11, Lrrc32, Erdr1x, F2r, Ier3, Muc13, Lrp12, Atad3a, Kcnk5, Pced1b, Ca12, Trgc1, Mybbp1a, Sytl3, Klhl30, Prss57, Gas2l3, Eif4a1, Tshz2, Deptor, Tafa3, Cd55, Scin, Cd47, Nup205,
Nol6, Ipo5, Gvin2, Xpo1, Gbp3, Canx, Akr1c13, Ifitm1, Ifitm2, Lgals3bp, Trmt61a, Rnf43, Man1a, Vegfa, Gart, Serpina3g, Icosl, Shmt2, Relt, Hnrnpa1, Diaph2, Arl4c, Nlrp6, Abcg1, Iars1,
Gm5111, Prr5, Xbp1, Tgfb2, Kcnc3, Psg17, Radil, Kirrel1, Lrp1, Zfp609, Bms1, Slc25a12, Myh10, Fut8, Erg, Fbl, Hyou1, Tanc2, Slc1a5, Ndrg2, Nop2, Plekha7, Mctp1, Khdc1a, Hmgcr,
Ppan, Stxbp6, Tmtc2, Actr3b, Thy1, Larp1b, Cdkn1a, Tnfsf11, Cad, Gm10052, Ikzf4, Sf3b3, Fgl2, Ccn3, Myof, Utp20, Polr1a, I830077J02Rik, Polr1b, Pprc1, Inf2, Bcl2, B4galnt4, Por, Abce1,
Pim2, Lilrb4b, Tob2, Gpt2, Hspa9, Ftsj3, Smyd2, Bop1, Aars1, Bhlhe40, Uck2, Synm, Slc17a9, Kctd12, Eprs1, Naa25, Rps18-ps3, Rab44, Tmem164, Adgrg5, Slco4a1, Gbp7, Slc6a9, Tsr1, Slc35g1,
Heatr1, Arx, Ccdc102a, Camk2d, Lmnb2, Il2ra, Nop56, Fam169b, Tmem131, Gpatch4, Igf2, Gab2, Rdh10, Nucks1, Cluh, Gm2223, Bpifc, Cish, Mdn1, Ywhag, Nol9, Rrp12, Nat10, S1pr3, Nucleolin,
Fam3c, Bst2, Nfkb1, Pim1, Wdr46, Lilrb4a, Timp3, Cd44, Slc29a1, Igtp, Klhl18, Emilin2, Socs3, Cst7, Acat2, Med12l, Bicdl1, Zdhhc8, Tcerg1, Tgm2, Scp2-ps2, Zfp385a, Filip1l, Actn1, Runx1,
Gvin1, Socs2, Zfp608, Nsun2, Lratd2, Lcp1, G3bp1, Adam8, Lrp8, Nars1, Larp1, Acaca, Myo16, Ccnd2, Cd59a, Eif3a, Naa15, Nap1l1, Gpbp1, Sdad1, Samd14, Ddx21, Ddx27, Gtf2f1, Notch1

Down-regulated or lower (250):
2610008E11Rik, 2810021J22Rik, 2810408A11Rik, 4833420G17Rik, Abca1, Abca3, Abtb1, Acaa1a, Ccr9, Adamtsl2, Adnp, Ager, Ampd2, Ap4e1, Ap5m1, Arhgef18, Arvcf, Atosb, BC106179, Bcl6, Bmf, Brd9, Btbd6, Btg2, Ccdc125,
Ccl4, Ccl9, Ccnd3, Ccng2, Ccnj, Ccnl2, Ccp110, Cd163, Cd226, Cd28, Cdc25b, Cdh24, Cdkn1b, Celf2, Cenpa, Cep104, Cerk, Chchd2l2, Clec2d, Clec2i, Clec4e, Cnnm3, Col11a2, Colq, Coro7,
Cracr2a, Crebrf, Crot, Csrnp2, Ctxn1, Dcaf17, Dcaf6, Ddb2, Dgka, Dgkd, Dnai7, Dync2h1, Dynlt1c, Dyrk1b, Eml5, Enthd1, Eya2, Fam117a, Fam227a, Fam78a, Fancg, Fgfr1, Flcn, Fndc1, Focad,
Foxred2, Galc, Galnt6, Gbp10, Gbp4, Gbp9, Gch1, Gcnt4, Gfi1, Gimap6, Gm10182, Gm12258, Gm20683, Gm28035, Gm29216, Gm42857, Gm8113, Gnb4, Gpr137b, Gpsm1, Grina, H2-Ob, H2-T23, Hacl2, Haus3,
Hdac9, Heatr6, Ighm, Il10ra, Il11ra1, Il7r, Inava, Inpp5k, Itga4, Itk, Ivns1abp, Jun, Kif21b, Klra7, Klrd1, Lars2, Ldlrap1, Lime1, Lingo4, Lmbr1l, Lpar6, Lypd6b, Lztfl1, Lztr1, Man2a1,
Map1lc3b, Map3k12, Marchf2, Mettl8, Mex3b, Mif4gd, Miip, Mmp23, Morc1, Mprip, Mroh1, Ms4a4b, Ms4a6b, Ms4a6c, Mtrnr2l7, Mturn, Mxd4, N4bp2, Nckap1l, Neil1, Niban1, Nlrc4, Nmnat1, Nr3c1, Nradd,
Nsd2, Nsmf, Ntaq1, Orai2, Osbpl1a, Pagr1a, Parp6, Parp8, Pde1b, Pde4b, Pex5, Phyhd1, Pip4k2a, Pisd-ps1, Pmpcb, Pnpla6, Pomt1, Pou6f1, Ppm1k, Ppp1r16a, Primpol, Pkd1, Ptpn22, Ramp3, Rb1,
Rcbtb2, Rdh5, Rfx2, Rfx3, Rgs12, Rnf145, Rnf166, Rnf170, Rnft1, Robo3, Rora, Rorc, Rps12, Rttn, Rundc3a, S1pr1, Samd9l, Sat1, Scarb2, Sec31b, Sema6c, Serpini1, Sgip1, Skil, Slc17a5,
Slc20a1, Slc36a1, Slc38a6, Slc7a2, Smc4, Smpd2, Snx13, Soat1, Xdh, Sp4, Spice1, Spo11, St3gal6, St8sia1, Stambpl1, Stard9, Rp2, Sytl1, Sytl2, Sytl4, Tapt1, Tatdn3, Tbx6, Tecpr1, Tgfbr3l,
Thbs1, Tlk1, Tmem121b, Tnfaip3, Tox, Trim68, Trp53inp2, Trps1, Tsga10, Ubxn11, Uck1, Ugcg, Ulk1, Usp35, Wdr35, Wfdc18, Whr1, Wnt9a, Ypel1, Ypel3, Zfp174, Zfp746, Zfp773, Zfyve28, Znrf1
